# CPC006 THP1 6H-phorbol-12-myristate-13-acetate (pma)-10.0

Organism: Homo sapiens
Source: Enrichr library LINCS L1000 Chem Pert
Set type: genes differentially expressed after treatment with a drug or compound
Resource: https://clue.io/

Up-regulated or higher (174):
NAP1L1, DYRK1B, AOAH, CDH3, KHDRBS3, DICER1, IVNS1ABP, GTF3C2, CALU, CDC40, CALY, REEP4, B4GALT4, ADAMTS7, IQCH, NRIP3, GJD2, DDB1, NTRK2, AKR1B1, CARMIL1, ANKMY1, ATF1, EIF2B3, CAPRIN1,
PMPCA, ARHGAP33, GYS1, IQCC, IPO9, ART1, TAPBPL, SIRT3, HCN2, NPRL2, MIA2, CYB5B, XK, HBB, CLDN7, MAU2, ATP2B1, PKP3, CA4, COMMD8, UTP14A, HUS1, NPHS2, CEP72, TCF12,
ERLIN1, SYT1, CDKN3, AQP7, PPP1CA, KRT4, ITGA2B, ADAM11, NPHS1, REX1BD, ANGEL2, EN1, ACTG1, ST3GAL6, MYO10, PRY, PSMD10, FAM234B, IGSF9B, DKK3, ACAA2, BCLAF1, DIPK2B, HAX1, AKIRIN2-AS1,
INHBE, HNF4G, PPAN, ACAP1, DHRS7, KAT7, AURKA, ITM2B, TNK2, CTBP2, PDE4DIP, EDEM3, CCL17, LOX, PPIC, NR0B1, REEP5, CH25H, BCKDK, NR2F6, CGREF1, CIAO1, ANXA2P1, ABCF2, SMC1A,
FBXO9, ZFAND5, IL22RA1, ACAN, ATXN2L, PHKG2, TERF2IP, HNRNPH3, GOLGA2, XRCC4, GSTM1, HTR5A, PGAM1, CLU, FUT9, ATXN10, CLN8, BCL10, AASS, CA14, ITGB3, CEP68, NRIP2, CDC42EP4, ATN1,
FOXM1, VCP, PNLIPRP2, KIF18B, NOSIP, SYT11, LGALS8, HNRNPAB, JUN, TBC1D1, AKR1A1, ANKRA2, FAM149B1, COL4A3, ADAM28, ACSBG1, APOE, ABCC5, RARB, ATP2B3, ARHGAP35, FAM153A, CDHR1, ARIH1, CNTNAP2,
KIRREL1, PHGDH, PPID, NR0B2, ALG12, IGHM, B9D2, PRPF18, HK2, BTNL3, AGR2, DLEC1, CLPX, CCR9, AAGAB, CACNB2, CCL25, KNL1, ENSA, HDAC6, PMM2, JPT2, EOLA1, PTK2B

Down-regulated or lower (77):
- ABHD2 (abhydrolase domain containing 2, acylglycerol lipase)
- ACOT7 (acyl-CoA thioesterase 7)
- AKR1C1 (aldo-keto reductase family 1 member C1)
- ALDH6A1 (aldehyde dehydrogenase 6 family member A1)
- ALMS1 (ALMS1 centrosome and basal body associated protein)
- AMBN (ameloblastin)
- ANO10 (anoctamin 10)
- ARHGAP15 (Rho GTPase activating protein 15)
- ARL1 (ARF like GTPase 1)
- ARMC9 (armadillo repeat containing 9)
- ATP5MG (ATP synthase membrane subunit g)
- ATRN (attractin)
- BCAT1 (branched chain amino acid transaminase 1)
- BMAL1 (basic helix-loop-helix ARNT like 1)
- BMP7 (bone morphogenetic protein 7)
- BTG4 (BTG anti-proliferation factor 4)
- C14orf93 (chromosome 14 open reading frame 93)
- C6orf62 (chromosome 6 open reading frame 62)
- CALM1 (calmodulin 1)
- CASQ2 (calsequestrin 2)
- CAST (calpastatin)
- CCL18 (C-C motif chemokine ligand 18)
- CDC20 (cell division cycle 20)
- CDC25A (cell division cycle 25A)
- CDK16 (cyclin dependent kinase 16)
- CEMP1 (cementum protein 1)
- CENPC (centromere protein C)
- CHRD (chordin)
- CNTNAP1 (contactin associated protein 1)
- CPE (carboxypeptidase E)
- CPEB1 (cytoplasmic polyadenylation element binding protein 1)
- CRYGA (crystallin gamma A)
- CRYGB (crystallin gamma B)
- CRYGC (crystallin gamma C)
- CYLD (CYLD lysine 63 deubiquitinase)
- DNAJC9 (DnaJ heat shock protein family (Hsp40) member C9)
- DOHH (deoxyhypusine hydroxylase)
- DOT1L (DOT1 like histone lysine methyltransferase)
- DUSP4 (dual specificity phosphatase 4)
- DUSP7 (dual specificity phosphatase 7)
- EED (embryonic ectoderm development)
- EIF4E (eukaryotic translation initiation factor 4E)
- EIF4EBP1 (eukaryotic translation initiation factor 4E binding protein 1)
- ELAVL4 (ELAV like RNA binding protein 4)
- EML3 (EMAP like 3)
- EPHX2 (epoxide hydrolase 2)
- FLAD1 (flavin adenine dinucleotide synthetase 1)
- FRZB (frizzled related protein)
- GABPB1 (GA binding protein transcription factor subunit beta 1)
- GATA3 (GATA binding protein 3)
- GNL3L (G protein nucleolar 3 like)
- GNRHR (gonadotropin releasing hormone receptor)
- GPR107 (G protein-coupled receptor 107)
- H3C8 (H3 clustered histone 8)
- HADHA (hydroxyacyl-CoA dehydrogenase trifunctional multienzyme complex subunit alpha)
- HNRNPL (heterogeneous nuclear ribonucleoprotein L)
- IER3 (immediate early response 3)
- IL1R1 (interleukin 1 receptor type 1)
- LPGAT1 (lysophosphatidylglycerol acyltransferase 1)
- MACF1 (microtubule actin crosslinking factor 1)
- MRPL12 (mitochondrial ribosomal protein L12)
- NPAS2 (neuronal PAS domain protein 2)
- NR1H2 (nuclear receptor subfamily 1 group H member 2)
- NR5A2 (nuclear receptor subfamily 5 group A member 2)
- NRG1 (neuregulin 1)
- OPLAH (5-oxoprolinase, ATP-hydrolysing)
- PAIP1 (poly(A) binding protein interacting protein 1)
- PRKCH (protein kinase C eta)
- PTPRK (protein tyrosine phosphatase receptor type K)
- QTGAL (queuosine-tRNA galactosyltransferase)
- SGF29 (SAGA complex associated factor 29)
- SKIC2 (SKI2 subunit of superkiller complex)
- SLC7A6 (solute carrier family 7 member 6)
- SMARCC1 (SWI/SNF related BAF chromatin remodeling complex subunit C1)
- SMNDC1 (survival motor neuron domain containing 1)
- TAF7L (TATA-box binding protein associated factor 7 like)
- TIMM9 (translocase of inner mitochondrial membrane 9)
